Organism: Homo sapiens
Source: Harmonizome dataset NIBR DRUG-seq U2OS MoA Box Gene Expression Profiles
Set type: drug perturbation
Association: gene-drug perturbation associations by differential expression of gene following drug perturbation
Measurement: gene expression by RNA-seq

Decreased expression (1):
CALM2

Gene set: BE-73-KD75_0.01uM
Dose=0.01uM, 6-[(7-Nitro-2,1,3-Benzoxadiazol-4-Yl)sulfanyl]hexan-1-Ol, Glutathione-S-Transferase P1 (GSTP1) Inhibitors targeting GSTM2, GSTP1 (Novartis, 9817686)
Link: https://pubchem.ncbi.nlm.nih.gov/compound/9817686
